# LJP005 MDAMB231 3H-foretinib-10

Organism: Homo sapiens
Source: Enrichr library LINCS L1000 Chem Pert
Set type: genes differentially expressed after treatment with a drug or compound
Resource: https://clue.io/

Up-regulated or higher (41):
- ACP5 (acid phosphatase 5, tartrate resistant)
- AGR2 (anterior gradient 2, protein disulphide isomerase family member)
- AKR1C2 (aldo-keto reductase family 1 member C2)
- AKR1C3 (aldo-keto reductase family 1 member C3)
- ATF4 (activating transcription factor 4)
- CCL18 (C-C motif chemokine ligand 18)
- CDH1 (cadherin 1)
- CDKN1A (cyclin dependent kinase inhibitor 1A)
- CHAC1 (ChaC glutathione specific gamma-glutamylcyclotransferase 1)
- CSF3R (colony stimulating factor 3 receptor)
- CXCL5 (C-X-C motif chemokine ligand 5)
- DDIT4 (DNA damage inducible transcript 4)
- DLK1 (delta like non-canonical Notch ligand 1)
- DMBT1 (deleted in malignant brain tumors 1)
- DOK4 (docking protein 4)
- EFNA1 (ephrin A1)
- FXYD3 (FXYD domain containing ion transport regulator 3)
- HCAR3 (hydroxycarboxylic acid receptor 3)
- HERPUD1 (homocysteine inducible ER protein with ubiquitin like domain 1)
- HLA-DPA1 (major histocompatibility complex, class II, DP alpha 1)
- HLA-DPB1 (major histocompatibility complex, class II, DP beta 1)
- HMGCS1 (3-hydroxy-3-methylglutaryl-CoA synthase 1)
- HMOX1 (heme oxygenase 1)
- HSPB8 (heat shock protein family B (small) member 8)
- IGFBP5 (insulin like growth factor binding protein 5)
- IL1R1 (interleukin 1 receptor type 1)
- INSIG1 (insulin induced gene 1)
- JCHAIN (joining chain of multimeric IgA and IgM)
- NFIB (nuclear factor I B)
- NFKBIA (NFKB inhibitor alpha)
- NLGN4X (neuroligin 4 X-linked)
- RGS5 (regulator of G protein signaling 5)
- S100P (S100 calcium binding protein P)
- TENT5A (terminal nucleotidyltransferase 5A)
- TNFAIP6 (TNF alpha induced protein 6)
- TNS1 (tensin 1)
- TSC22D3 (TSC22 domain family member 3)
- TSPAN13 (tetraspanin 13)
- TTC39A (tetratricopeptide repeat domain 39A)
- TUBA1A (tubulin alpha 1a)
- XIST (X inactive specific transcript)

Down-regulated or lower (58):
- SORBS1 (sorbin and SH3 domain containing 1)
- WEE1 (WEE1 G2 checkpoint kinase)
- PLPPR1 (phospholipid phosphatase related 1)
- HMGA2 (high mobility group AT-hook 2)
- CDC25A (cell division cycle 25A)
- THBS1 (thrombospondin 1)
- NAV3 (neuron navigator 3)
- CD9 (CD9 molecule)
- BMP4 (bone morphogenetic protein 4)
- ENC1 (ectodermal-neural cortex 1)
- PHLDA1 (pleckstrin homology like domain family A member 1)
- STX1A (syntaxin 1A)
- ADORA2B (adenosine A2b receptor)
- PUF60 (poly(U) binding splicing factor 60)
- YWHAE (tyrosine 3-monooxygenase/tryptophan 5-monooxygenase activation protein epsilon)
- SMURF2 (SMAD specific E3 ubiquitin protein ligase 2)
- TIPARP (TCDD inducible poly(ADP-ribose) polymerase)
- PRKACB (protein kinase cAMP-activated catalytic subunit beta)
- CYP1B1 (cytochrome P450 family 1 subfamily B member 1)
- ZFP36L1 (ZFP36 like 1 zinc finger CCCH-type)
- HBEGF (heparin binding EGF like growth factor)
- ARPP19 (cAMP regulated phosphoprotein 19)
- CAPN2 (calpain 2)
- ADRB2 (adrenoceptor beta 2)
- MAFF (MAF bZIP transcription factor F)
- MYC (MYC proto-oncogene, bHLH transcription factor)
- HNMT (histamine N-methyltransferase)
- DUSP6 (dual specificity phosphatase 6)
- CASD1 (CAS1 domain sialic acid O acetyltransferase 1)
- S100A8 (S100 calcium binding protein A8)
- NNAT (neuronatin)
- GRIA2 (glutamate ionotropic receptor AMPA type subunit 2)
- S100A9 (S100 calcium binding protein A9)
- FLRT2 (fibronectin leucine rich transmembrane protein 2)
- MYOF (myoferlin)
- FOSL1 (FOS like 1, AP-1 transcription factor subunit)
- HES1 (hes family bHLH transcription factor 1)
- PDP1 (pyruvate dehydrogenase phosphatase catalytic subunit 1)
- PLA1A (phospholipase A1 member A)
- FAM3C (FAM3 metabolism regulating signaling molecule C)
- IFITM3 (interferon induced transmembrane protein 3)
- EREG (epiregulin)
- VCAN (versican)
- PTX3 (pentraxin 3)
- CDC42EP3 (CDC42 effector protein 3)
- F12 (coagulation factor XII)
- BTG3 (BTG anti-proliferation factor 3)
- SPRY2 (sprouty RTK signaling antagonist 2)
- HOXB2 (homeobox B2)
- MICAL2 (microtubule associated monooxygenase, calponin and LIM domain containing 2)
- NRGN (neurogranin)
- PSD3 (pleckstrin and Sec7 domain containing 3)
- CCND2 (cyclin D2)
- CCN1 (cellular communication network factor 1)
- SLC16A7 (solute carrier family 16 member 7)
- NUSAP1 (nucleolar and spindle associated protein 1)
- BIN1 (bridging integrator 1)
- CCN2 (cellular communication network factor 2)
